# CRCGN011_HEPG2_24H:B16

Organism: Homo sapiens
Source: Harmonizome dataset Carcinogenome Chemical Perturbation Carcinogenicity Signatures
Set type: small molecule perturbation
Association: gene-small molecule perturbation associations by differential expression of gene following small molecule perturbation
Measurement: gene expression by L1000 assay

phenylephrine 5.1 um perturbation at 24 h in HEPG2 (Carcinogenome)

Increased expression (34):
MINDY1, CYCS, CXCL2, PRR15L, MNAT1, LCN2, STIMATE, ABCC5, INPP4B, MAP7, TIAM1, WDTC1, DENND2D, RRS1, FOXJ3, ADAT1, JADE2, PRKCH, CALU, ATP5PD, DDX46, RPL18, TEAD3, DEFA4, IKZF1,
SLC28A1, DAB2, LOC124905743, RPL36A, TBCA, SORBS3, DAPP1, CCR8, CCNF

Decreased expression (20):
USP6NL, CDC20, IARS2, LAP3, EIF5, TWF2, ST6GALNAC2, CCNB2, TMEM187, FIS1, PRPF4, FOS, AZGP1, RFC2, POLD1, LIAS, SETMAR, CCNH, LRPAP1, STAP2
